BRD-K77908580_entinostat_HA1E_24_h_0.12_um
Homo sapiens, Harmonizome dataset LINCS L1000 CMAP Signatures of Differentially Expressed Genes for Small Molecules

Set type: small molecule perturbation
Association: gene-small molecule associations by differential expression of gene following small molecule perturbation
Measurement: gene expression by L1000 assay

Increased expression (96):
- 1060P11.3
- ABCC3 (ATP binding cassette subfamily C member 3)
- ABLIM1 (actin binding LIM protein 1)
- AHR (aryl hydrocarbon receptor)
- AKAP12 (A-kinase anchoring protein 12)
- ALOX5AP (arachidonate 5-lipoxygenase activating protein)
- AMIGO2 (adhesion molecule with Ig like domain 2)
- ANPEP (alanyl aminopeptidase, membrane)
- APOB (apolipoprotein B)
- BCL6 (BCL6 transcription repressor)
- BIRC3 (baculoviral IAP repeat containing 3)
- BTG1 (BTG anti-proliferation factor 1)
- C3 (complement C3)
- CAMK2N1 (calcium/calmodulin dependent protein kinase II inhibitor 1)
- CAV2 (caveolin 2)
- CD52 (CD52 molecule)
- CD55 (CD55 molecule (Cromer blood group))
- CDK14 (cyclin dependent kinase 14)
- CHST15 (carbohydrate sulfotransferase 15)
- CLDN10 (claudin 10)
- CRP (C-reactive protein)
- CXCL8 (C-X-C motif chemokine ligand 8)
- DDIT4 (DNA damage inducible transcript 4)
- DFFA (DNA fragmentation factor subunit alpha)
- DHRS7 (dehydrogenase/reductase 7)
- DMBT1 (deleted in malignant brain tumors 1)
- DPYSL3 (dihydropyrimidinase like 3)
- ENO1 (enolase 1)
- EPS8 (EGFR pathway substrate 8, signaling adaptor)
- FN1 (fibronectin 1)
- FOXO1 (forkhead box O1)
- FYN (FYN proto-oncogene, Src family tyrosine kinase)
- HEG1 (heart development protein with EGF like domains 1)
- HEY1 (hes related family bHLH transcription factor with YRPW motif 1)
- HSD17B11 (hydroxysteroid 17-beta dehydrogenase 11)
- HSD17B2 (hydroxysteroid 17-beta dehydrogenase 2)
- IDS (iduronate 2-sulfatase)
- IER3 (immediate early response 3)
- IGF2BP3 (insulin like growth factor 2 mRNA binding protein 3)
- IL17RB (interleukin 17 receptor B)
- IL32 (interleukin 32)
- INPP4B (inositol polyphosphate-4-phosphatase type II B)
- ITM2A (integral membrane protein 2A)
- KCNMA1 (potassium calcium-activated channel subfamily M alpha 1)
- KLF4 (KLF transcription factor 4)
- KYNU (kynureninase)
- MAP4K4 (mitogen-activated protein kinase kinase kinase kinase 4)
- MET (MET proto-oncogene, receptor tyrosine kinase)
- MLPH (melanophilin)
- MTSS1 (MTSS I-BAR domain containing 1)
- MYH10 (myosin heavy chain 10)
- NAV2 (neuron navigator 2)
- NLGN4X (neuroligin 4 X-linked)
- NRIP1 (nuclear receptor interacting protein 1)
- NT5E (5'-nucleotidase ecto)
- PHGDH (phosphoglycerate dehydrogenase)
- PHLDA1 (pleckstrin homology like domain family A member 1)
- PIK3C2B (phosphatidylinositol-4-phosphate 3-kinase catalytic subunit type 2 beta)
- PKIG (cAMP-dependent protein kinase inhibitor gamma)
- PLAAT3 (phospholipase A and acyltransferase 3)
- PLAT (plasminogen activator, tissue type)
- PLCB4 (phospholipase C beta 4)
- PLS1 (plastin 1)
- PMAIP1 (phorbol-12-myristate-13-acetate-induced protein 1)
- PTK2 (protein tyrosine kinase 2)
- RAP2A (RAP2A, member of RAS oncogene family)
- RBP1 (retinol binding protein 1)
- RGS2 (regulator of G protein signaling 2)
- S100A10 (S100 calcium binding protein A10)
- SCGB2A1 (secretoglobin family 2A member 1)
- SDC2 (syndecan 2)
- SERPINA1 (serpin family A member 1)
- SLC1A1 (solute carrier family 1 member 1)
- SLC20A1 (solute carrier family 20 member 1)
- SLC2A3 (solute carrier family 2 member 3)
- SLC30A1 (solute carrier family 30 member 1)
- SLC38A1 (solute carrier family 38 member 1)
- SLC39A8 (solute carrier family 39 member 8)
- SLC7A11 (solute carrier family 7 member 11)
- SLC7A5 (solute carrier family 7 member 5)
- SOX9 (SRY-box transcription factor 9)
- STOM (stomatin)
- SYT17 (synaptotagmin 17)
- TCN1 (transcobalamin 1)
- TGFA (transforming growth factor alpha)
- TGM2 (transglutaminase 2)
- TMEFF1 (transmembrane protein with EGF like and two follistatin like domains 1)
- TNIK (TRAF2 and NCK interacting kinase)
- TPST2 (tyrosylprotein sulfotransferase 2)
- TRIB2 (tribbles pseudokinase 2)
- TSPAN13 (tetraspanin 13)
- TUBB2B (tubulin beta 2B class IIb)
- UCHL1 (ubiquitin C-terminal hydrolase L1)
- VDAC1 (voltage dependent anion channel 1)
- VNN1 (vanin 1)
- ZFP36L1 (ZFP36 like 1 zinc finger CCCH-type)

Decreased expression (33):
MELK, MICALL1, PRDX2, CCL2, TIMELESS, TLCD3A, LTF, LRRC41, PCP4, SHCBP1, TPM4, SORBS3, ID2, BAX, IDH2, ID4, ERBB2, CBR3, ADI1, TYMS, CCDC92, SUV39H1, ELAVL1, PDLIM1, COQ8A,
PTGS1, PDLIM2, LMNB1, ZBED1, PLAGL1, PRC1, CXCL11, CTSZ
